pilocarpine-3300
Homo sapiens, Harmonizome dataset CMAP Signatures of Differentially Expressed Genes for Small Molecules

Set type: small molecule perturbation
Association: gene-small molecule associations by differential expression of gene following small molecule perturbation
Measurement: gene expression by microarray

Increased expression (99):
ANXA2P3, RUNX1, YIPF4, ING2, WNT10B, TRIB2, PTPN22, EPS8L1, LSM4, AGFG2, CYP2W1, TMPO, ARL4D, RHOH, BTRC, MR1, RBMS2, DNALI1, RALGPS1, CDK19, HDAC7, SVEP1, PEX26, RNF41, ZMIZ2,
CDYL, KHDRBS1, REM1, BTBD8, KEL, GPR161, MMRN2, ANPEP, MAFF, FOXN3, HOXA11, ARTN, CNOT3, SERHL2, PCDHA5, EMP3, CORT, TLE4, SPDEF, PKNOX1, B4GALT1, PDLIM4, VEZT, IL1B, GRK5,
SLC30A3, OR10J1, TRAIP, TAF15, ALDOB, TRIO, NSD3, TENT5C, AIF1, SPINK4, SLC17A7, MED1, DOCK4, GK, SKI, OSBPL10, HOXA9, MED16, DNASE1, ADAP2, PIK3IP1, RAD51B, KIF13A, KHSRP, CXCR2,
BBS9, ZNF518A, DUSP9, ZNF862, LCOR, FBXO2, TIMP3, GSAP, VPS13D, PPT2, GRM8, MMP16, TESMIN, MUC3B, S100A8, SPIB, AGAP2, ZZEF1, RAB40C, CFAP45, EPHB2, TARP, ASAP3, ADAM22

Decreased expression (97):
SLC20A2, POTEKP, JHY, RIN2, COPZ2, ZNF480, CRYBB2P1, CIDEB, HLA-DMA, GUSBP3, SLC3A1, CDK3, USB1, ERCC6, RNF39, PCDHB13, SP1, PLXNA3, BTF3P12, SUZ12P1, MAP3K2, ADM, MRPL44, LY6D, TRAPPC14,
SLPI, CORO7, IDI2-AS1, IFI6, PLAC1, OCLM, PITPNM1, LINC00339, GNL1, ITGA10, TLN1, VIPR1, ITGA3, ENTREP1, DHX35, LTC4S, TUBA3D, CAPN5, CTDP1, OR12D2, CATSPERZ, SCN1B, FLCN, NRGN, ACTL8,
GNG7, LAMP3, CST6, XRCC2, CACNA2D2, CALCOCO1, ADTRP, HIVEP3, PRRG4, GEMIN8, FBXO22, PGGHG, PCDHGB5, MT1HL1, TMEM183A, ZNF532, DVL1, ANKRD2, MMP2, SPIDR, TRAF6, STRA6, FGGY, H2BC11, NDE1,
EHMT1, RPGR, LARP6, ZNF137P, H2AC13, CDKN2AIP, CTSF, RNF2, HOXC10, RNF43, MEFV, ZNF205, INF2, MUC3A, APBB3, DAGLA, TDRD1, NRTN, SMIM14, CLCF1, RAB3A, POLH
